Organism: Mus musculus
Source: Enrichr library RummaGEO DrugPerturbations 2025
Set type: genes differentially expressed after treatment with a drug or compound
Resource: https://rummageo.com/

Up-regulated or higher (46):
- Adcy7 (adenylate cyclase 7)
- Aoah (acyloxyacyl hydrolase)
- Apbb1ip (amyloid beta precursor protein binding family B member 1 interacting protein)
- Atf6 (activating transcription factor 6)
- Bltp3b (bridge-like lipid transfer protein family member 3B)
- Ccrl2 (C-C motif chemokine receptor-like 2)
- Cd38 (CD38 antigen)
- Dlg1 (discs large MAGUK scaffold protein 1)
- Dnajb14 (DnaJ heat shock protein family (Hsp40) member B14)
- Eaf1 (ELL associated factor 1)
- Efnb2 (ephrin B2)
- Epha10 (Eph receptor A10)
- Epha4 (Eph receptor A4)
- Fndc5 (fibronectin type III domain containing 5)
- Frmd4a (FERM domain containing 4A)
- Gab2 (growth factor receptor bound protein 2-associated protein 2)
- Heatr5a (HEAT repeat containing 5A)
- Hic1 (hypermethylated in cancer 1)
- Itga11 (integrin alpha 11)
- Itga9 (integrin alpha 9)
- Kif26b (kinesin family member 26B)
- Klf16 (Kruppel-like transcription factor 16)
- Larp1 (La ribonucleoprotein 1, translational regulator)
- Lrig1 (leucine-rich repeats and immunoglobulin-like domains 1)
- Ms4a14 (membrane-spanning 4-domains, subfamily A, member 14)
- P2ry13 (purinergic receptor P2Y, G-protein coupled 13)
- Pde4b (phosphodiesterase 4B, cAMP specific)
- Plcl1 (phospholipase C-like 1)
- Ppm1j (protein phosphatase 1J)
- Prss50 (serine protease 50)
- Raph1 (Ras association (RalGDS/AF-6) and pleckstrin homology domains 1)
- Sack1b (scaffolding CK1 anchoring protein B)
- Sertad4 (SERTA domain containing 4)
- Siglec15 (sialic acid binding Ig-like lectin 15)
- Sipa1l3 (signal-induced proliferation-associated 1 like 3)
- Snx30 (sorting nexin family member 30)
- Spry1 (sprouty RTK signaling antagonist 1)
- Synpo (synaptopodin)
- Tanc2 (tetratricopeptide repeat, ankyrin repeat and coiled-coil containing 2)
- Tbc1d23 (TBC1 domain family, member 23)
- Tcerg1 (transcription elongation regulator 1 (CA150))
- Ttc28 (tetratricopeptide repeat domain 28)
- Tyw3 (tRNA-yW synthesizing protein 3 homolog (S. cerevisiae))
- Ubash3b (ubiquitin associated and SH3 domain containing, B)
- Vegfa (vascular endothelial growth factor A)
- Vsir (V-set immunoregulatory receptor)

Down-regulated or lower (148):
- Sybu (syntabulin (syntaxin-interacting))
- Trafd1 (TRAF type zinc finger domain containing 1)
- Usp22 (ubiquitin specific peptidase 22)
- Capsl (calcyphosine-like)
- Fdx1 (ferredoxin 1)
- Hand2 (heart and neural crest derivatives expressed 2)
- Tcf23 (transcription factor 23)
- Bambi (BMP and activin membrane-bound inhibitor)
- Poldip3 (polymerase (DNA-directed), delta interacting protein 3)
- Sik1 (salt inducible kinase 1)
- Glul (glutamate-ammonia ligase)
- Fam107a (family with sequence similarity 107, member A)
- Acan (aggrecan)
- Ddit4l (DNA-damage-inducible transcript 4-like)
- Elapor2 (endosome-lysosome associated apoptosis and autophagy regulator family member 2)
- Atoh8 (atonal bHLH transcription factor 8)
- Sall1 (spalt like transcription factor 1)
- Hacl1 (2-hydroxyacyl-CoA lyase 1)
- Fst (follistatin)
- Dlk2 (delta like non-canonical Notch ligand 2)
- Neu3 (neuraminidase 3)
- Ism1 (isthmin 1, angiogenesis inhibitor)
- Elovl5 (ELOVL fatty acid elongase 5)
- Msln (mesothelin)
- Fam180a (family with sequence similarity 180, member A)
- Diras1 (DIRAS family, GTP-binding RAS-like 1)
- Foxo3 (forkhead box O3)
- Mknk2 (MAP kinase-interacting serine/threonine kinase 2)
- Rorc (RAR-related orphan receptor gamma)
- Gramd2a (GRAM domain containing 2A)
- Slc25a30 (solute carrier family 25, member 30)
- Efna1 (ephrin A1)
- Gldc (glycine decarboxylase)
- Hkdc1 (hexokinase domain containing 1)
- Ccdc92 (coiled-coil domain containing 92)
- Sox4 (SRY (sex determining region Y)-box 4)
- Spint2 (serine protease inhibitor, Kunitz type 2)
- Sult1a1 (sulfotransferase family 1A, phenol-preferring, member 1)
- Sox9 (SRY (sex determining region Y)-box 9)
- Tead4 (TEA domain family member 4)
- Sdc4 (syndecan 4)
- Stxbp6 (syntaxin binding protein 6 (amisyn))
- Fbxo2 (F-box protein 2)
- Lypd1 (Ly6/Plaur domain containing 1)
- Il17d (interleukin 17D)
- Dcbld1 (discoidin, CUB and LCCL domain containing 1)
- Per1 (period circadian clock 1)
- Aff1 (AF4/FMR2 family, member 1)
- Krt14 (keratin 14)
- Usp2 (ubiquitin specific peptidase 2)
- Foxred2 (FAD-dependent oxidoreductase domain containing 2)
- Tgfa (transforming growth factor alpha)
- Map7d2 (MAP7 domain containing 2)
- Notum (notum palmitoleoyl-protein carboxylesterase)
- Cfap119 (cilia and flagella associated protein 119)
- Smad6 (SMAD family member 6)
- Cacng7 (calcium channel, voltage-dependent, gamma subunit 7)
- Wee1 (WEE 1 homolog 1 (S. pombe))
- Klf9 (Kruppel-like transcription factor 9)
- Best2 (bestrophin 2)
- Gdf5 (growth differentiation factor 5)
- Klhl2 (kelch-like 2, Mayven)
- Edn1 (endothelin 1)
- Ppm1d (protein phosphatase 1D magnesium-dependent, delta isoform)
- Nim1k (NIM1 serine/threonine protein kinase)
- Plekhf1 (pleckstrin homology and FYVE domain containing 1)
- Hsf2bp (heat shock transcription factor 2 binding protein)
- Pcp4l1 (Purkinje cell protein 4-like 1)
- Calml4 (calmodulin-like 4)
- Entrep1 (endosomal transmembrane epsin interactor 1)
- Prkaca (protein kinase, cAMP dependent, catalytic, alpha)
- Angptl7 (angiopoietin-like 7)
- Tsc22d3 (TSC22 domain family, member 3)
- Cited2 (Cbp/p300-interacting transactivator, with Glu/Asp-rich carboxy-terminal domain, 2)
- Zhx3 (zinc fingers and homeoboxes 3)
- Rai2 (retinoic acid induced 2)
- Stard10 (StAR related lipid transfer domain containing 10)
- Rprm (reprimo, TP53 dependent G2 arrest mediator candidate)
- Vat1l (vesicle amine transport protein 1 like)
- Slc9a3 (solute carrier family 9 (sodium/hydrogen exchanger), member 3)
- Actr3b (ARP3 actin-related protein 3B)
- Tmed4 (transmembrane p24 trafficking protein 4)
- Id3 (inhibitor of DNA binding 3)
- Mthfd1 (methylenetetrahydrofolate dehydrogenase (NADP+ dependent), methenyltetrahydrofolate cyclohydrolase, formyltetrahydrofolate synthase)
- Card14 (caspase recruitment domain family, member 14)
- Ust (uronyl-2-sulfotransferase)
- Nell2 (NEL-like 2)
- Crybg1 (crystallin beta-gamma domain containing 1)
- Itga3 (integrin alpha 3)
- Msx2 (msh homeobox 2)
- Chdh (choline dehydrogenase)
- Extl1 (exostosin-like glycosyltransferase 1)
- Fgfr2 (fibroblast growth factor receptor 2)
- Dag1 (dystroglycan 1)
- Syt1 (synaptotagmin I)
- Klf5 (Kruppel-like transcription factor 5)
- Tars3 (threonyl-tRNA synthetase 3)
- Klf13 (Kruppel-like transcription factor 13)
- Trim63 (tripartite motif-containing 63)
- Me3 (malic enzyme 3, NADP(+)-dependent, mitochondrial)
- Tmem185a (transmembrane protein 185A)
- Ccdc42 (coiled-coil domain containing 42)
- Nod1 (nucleotide-binding oligomerization domain containing 1)
- Hif3a (hypoxia inducible factor 3, alpha subunit)
- Btg1 (BTG anti-proliferation factor 1)
- Tob1 (transducer of ErbB-2.1)
- Chi3l1 (chitinase 3 like 1)
- P2rx5 (purinergic receptor P2X, ligand-gated ion channel, 5)
- Ccni (cyclin I)
- Klf15 (Kruppel-like transcription factor 15)
- Foxq1 (forkhead box Q1)
- Mmrn1 (multimerin 1)
- Elmod1 (ELMO/CED-12 domain containing 1)
- Smtn (smoothelin)
- Ndrg2 (N-myc downstream regulated gene 2)
- Palm3 (paralemmin 3)
- Akap1 (A kinase anchor protein 1)
- Tmem175 (transmembrane protein 175)
- Myl12b (myosin, light chain 12B, regulatory)
- Gmnn (geminin)
- Idh2 (isocitrate dehydrogenase 2 (NADP+), mitochondrial)
- Adamtsl4 (ADAMTS-like 4)
- Sesn1 (sestrin 1)
- Zfp706 (zinc finger protein 706)
- Rarg (retinoic acid receptor, gamma)
- Camkv (CaM kinase-like vesicle-associated)
- Dusp14 (dual specificity phosphatase 14)
- Mocs1 (molybdenum cofactor synthesis 1)
- Map3k6 (mitogen-activated protein kinase kinase kinase 6)
- Pnrc1 (proline-rich nuclear receptor coactivator 1)
- Pdk2 (pyruvate dehydrogenase kinase, isoenzyme 2)
- Chrd (chordin)
- Sptbn5 (spectrin beta, non-erythrocytic 5)
- Acot11 (acyl-CoA thioesterase 11)
- Snta1 (syntrophin, acidic 1)
- Inpp5k (inositol polyphosphate 5-phosphatase K)
- Agpat4 (1-acylglycerol-3-phosphate O-acyltransferase 4)
- Entpd3 (ectonucleoside triphosphate diphosphohydrolase 3)
- Mterf4 (mitochondrial transcription termination factor 4)
- Als2cl (ALS2 C-terminal like)
- Dusp1 (dual specificity phosphatase 1)
- Ppl (periplakin)
- Fam163a (family with sequence similarity 163, member A)
- Ndrg3 (N-myc downstream regulated gene 3)
- Mxd4 (Max dimerization protein 4)
- Alpk3 (alpha-kinase 3)
- Frmd5 (FERM domain containing 5)
- Rasa3 (RAS p21 protein activator 3)

Gene set: GSE189356 5 V 1 DEXAMETHASONE MOUSE
Study: GSE189356
